morphine 5288826 mouse GSE7762 sample 3493
Mus musculus, Enrichr library Drug Perturbations from GEO

Study: GSE7762
Set type: genes differentially expressed after treatment with a drug or compound
Resource: http://www.ncbi.nlm.nih.gov/geo/

Up-regulated or higher (237):
Gm10269, Upk2, Spag4, Astl, Rps21, Gstm1, Rap1gap2, Ptgds, Sparcl1, Zfp873, Cirbp, Glul, Rpl36a, Id3, Tmod1, Nrn1, Rab3gap1, Slc30a3, GM19558, Rpl17-ps9, Rpl13, Tmcc2, Rell2, Zbtb16, Mt3,
Eif2s3x, Ero1a, Rpl32, Rapgef4, Rpl27a, Rps28, Hnrnpul1, Slc50a1, Tsc22d3, Slc17a7, Tnik, Tma7, Ap2m1, Sub1, Rpl23a, Rpl39, Fau, Rpl14, Dhx15, 1200016E24RIK, Rps2, Gm10923, Rhou, Rpl7, Rpl35a,
Rpl6, Gm6402, Fkbp5, Mt2, Prkcb, Mybpc1, Rpl34, Trank1, Iqschfp, Gstm5, Snhg11, D430019H16Rik, Edar, Golm1, Rida, Rps16-ps2, Rps11, Fth1, Rps14, Rpl3, Fbxl16, Kcna1, Ankrd13a, Plin4, Fam169a,
Gstm3, Rps29, Insyn1, Ywhah, LOC100048552, Slc34a2, Xkr6, Rps27rt, Rpl13a, Krtap10-4, Ccdc14, Rpl9, AI314760, Mzb1, Chgb, Uba52, Gm5805, Adcy9, Zfp35, Rpl26, Rps6-ps4, Rps6-ps2, Rpl31-ps12, Rpl24, Cep20,
1700052M09Rik, Henmt1, Ndrg2, Camk1g, Rpl38, Nptx1, Arid3a, Slc22a16, Krt78, Rpl5, Malat1, Rps7, Rpl37a, Utp14b, Sgk1, Osbpl1a, Amer2, Rps24, Glyr1, Zbtb18, Nrsn1, GM20120, Gm10268, Phactr3, Rps23,
Zfp575, Pxdn, Itpr1, Tmem247, 9630010G10Rik, Wfs1, Gm12191, Rps27a, Rps8, Rpl17-ps10, Mtx1, LOC630855, Rplp1, Wdr13, Selenop, Acvr2b, Cck, Ddx3x, Rpl18a, Syn1, Rpl10a, Gm14290, Rbm3, Rps10, Nefl,
6330415B21Rik, Sv2b, 1200007C13Rik, Hpcal4, Ttr, Robo2, LOC100044627, Tcl1b3, Psmc5, Gm10335, Actg1, Adcy1, LOC100505062, Grip2, Sp7, Gm4076, Gjb6, Rpl23, Ndrg4, Rpl39-ps1, Gm9648, Bhlhe22, Snhg8, Mt1, Hes5,
A730091E23Rik, Atp6v1g2, Erg28, Selenow, Stmn1, Gpm6a, Syne1, Rps3a1, Eef1a1, Depp1, Mgll, Sult1a1, Sprr2a1, Gm12508, Etnppl, Ccn2, Unc5d, Mpc1, Drc5, A830039N20Rik, Aldh6a1, Hlf, Prss30, Ints14, Rps18-ps6,
Mertk, Sh2d2a, Aldoc, Cox4i1, Cdiptos, Sncb, Rpl35, Arhgef26, G730007D18Rik, Apod, Clu, Macroh2a2, Rpl4, Rcan2, Dgkz, Gm16374, Dpysl2, Igf2os, Tpp1, Zfp692, Rpl31, Gm19313, LOC100505027, Rpl11, Nptxr,
Mat2a, Rpl37rt, Syt1, Rps5, Ubc, Ccn3, Slc2a1, Eif4a2, Olfm1, Rtn1, DXErtd242e, Fam107a

Down-regulated or lower (363):
Ankrd50, Astn1, Dusp14, Ahsa1, Prkch, Slc7a10, Mbd3, Abhd8, Slirp, Baiap3, C030011L09Rik, Cct5, Prdx1, Ndufa6, Pnma8a, Hspe1, Rian, Ywhaq, Ngef, Tusc2, Rxrg, H2bc4, Hras, Coch, Vstm2a,
Erdr1x, Gm13889, Gaa, Ptges3, Fez1, Nap1l3, Ppp1r1b, Tubb2a-ps2, Borcs5, Mlc1, Pin1, Vbp1, Dctn5, Fabp7, GM20253, Cnp, Hmgn1, Rtl8a, Sem1, Zfp804a, Hbb-b1, Cox5a, Lgmn, Arl2bp, Cnih2,
Cstf2t, Gm11847, Uqcr11, Eeig2, Hdac5, Stip1, Pfkl, Pdp1, Pfdn6, Psap, Mtch1, Mien1, Cct6a, Nicol1, Rhbdl1, Lonrf1, Gpr155, Cct7, Morf4l2, Tspan13, Tmem179, Psmc3, Tyro3, Arl6, Ahi1, Hspd1,
Cacna2d3, Immp1l, Plp1, AY036118, Oxct1, Sost, Ncdn, Chchd10, Eif1, Smim48, Syndig1l, Tubb2b, Caly, Hsp90ab1, Scand1, Dlg4, Tpi1, Ywhaz, Phb1, Pfdn1, Ssbp4, Gap43, Abhd3, Bcl11b, Dstn,
4930486A15Rik, Manf, Tmco1, Suclg1, Hspa8, Tmem130, Ppp1ca, Rpn1, Vstm2l, Xbp1, Sdhc, Grm5, Tafa2, Hnrnpm, H2bc22, Hsph1, Dalrd3, Hcfc1r1, Man1a, Scg2, H2bc13, Shcbp1l, Pcp4, Gnb2, Penk,
Pgrmc1, Rgs4, Tubb3, Ca11, Pdxp, Hap1, Fkbp3, Ly6h, H3f5, Brk1, Scd2, Eno1b, Bsg, Ap2s1, C030034E14Rik, Matk, Aatk, Grik5, Hspa5, Trf, Shank3, Paip2, Adora2a, Rasl10b, Synpr,
Rgs10, Uqcrb, Elmod1, Lrp12, Dynll2, Acaa1b, Osbpl8, Rrp1, Npas4, Atp5f1d, Nexn, Hspa4, Sox2, Cldn12, Cryab, Efnb3, Dnajb2, Psmb7, Rnf167, Prkcz, GM3601, H2ac18, Tagln3, Tuba3a, Gm14419,
Blcap, Ndn, Stmn2, Ndufs3, C430002N11Rik, Rundc3b, Ccar2, Arhgap33, Nnat, Hsp90aa1, Smim14, Taldo1, Mapk8ip1, Inafm2, Dclk3, Cldn5, Pbx3, Hnrnph1, Dnaja1, Tmem50b, Actb, Ecel1, Ndufs7, Fbxo25, Tle5,
Ptms, Ndufc1, Gpr17, Tubb4a, Hmgn2-ps1, Gm10221, Rnf7, Mapre2, Oaz1-ps, Vdac2, Cnst, Fabp5, Vgf, Rnf145, Cspg5, Sesn3, Podxl2, Pfn1, Skp1, Gatd3a, Cx3cl1, Tppp, Mid1ip1, Mlf2, Drd2,
Phyhipl, Hsp90b1, Atp6v1f, Tubb2a, Cap2, Fnbp1l, 2310076G05Rik, Rgs2, Stard10, Rtl8c, Nap1l4, Camkv, Cst3, Syt11, Eef1e1, Ric8b, Dipk1b, Swi5, Spcs2, Hba-a2, Zcchc12, Pde10a, Spock3, Psd, Mag,
Tvp23b, Vat1l, Kcnj4, Nefm, Arl6ip5, Josd2, Hpca, Sdf2, Gprasp2, Nrep, Pdia3, Gps1, Nckap1, Cap1, Calb2, Ugt8a, Pcsk1n, Sfpq, Elovl5, Hsd3b3, Fasn, Zic1, Ankrd63, Lrrc4b, Klf16,
Hsbp1, Hnrnpa3, Cacybp, Gpr88, Asic4, Cdk5r2, Prmt2, Lamtor5, Uqcrc1, Hmgcs1, Dnajb11, Zmpste24, Calr, C1qtnf4, Mrpl4, Vdac3, Sst, Srm, Got1, Fa2h, Gabrb1, Rex1bd, H2ac23, Coa3, Gpr6,
Lxn, 2810487C13Rik, Prelid1, Ywhae, Dlgap3, Zfp428, Tusc3, Rasgef1b, Sap18b, Tpst1, Snip1, Nup35, Qdpr, Gpx1, Cadm4, Cd9, S100a16, Jcad, Sdhaf4, Pnck, Atp1a1, Cdkn2d, Pld3, Maged1, Polr2l,
Resp18, Atp5f1b, Vcp, GM19831, Pcdh8, Eif4a1, Dbi, Fh1, Cnr1, Tuba4a, Lrrc19, Dnajc15, Neat1, Bex1, Itgb1bp1, Grm3, Ctxn1, Septin4, Tspan3, Srebf2, Tomm40, Dusp26, Psmb4, Acot7, Sgta,
B2m, Atp2b1, Olig1, Meis2, Tecr, Atp5f1c, Ndrg1, Atp6v0b, Rarb, Id4, Uchl1, Ptma
